Gene set: GSE147626 3 V 0 GLUTATHIONE HUMAN
Species: Homo sapiens
Database: Enrichr library RummaGEO DrugPerturbations 2025
Study: GSE147626
Set type: genes differentially expressed after treatment with a drug or compound
Resource: https://rummageo.com/

Up-regulated or higher (686):
EPM2AIP1 RGL3 MAP1LC3B BRK1 PTPRN2 ANTXR2 LMO2 CPE APH1B CTSA FICD ZDHHC2 PLXNA3 DCBLD2 MCF2 ADD3 ZFAND5 AKIRIN1 SELL TBC1D17 SOS1 MAGEF1 RTL8C ATP6V0E1 PRLR
CRTAP RAB11A NCKAP5L JMY NPEPPS TM7SF2 AK4 MMP24OS ADCY6 POU2F1 TNFAIP2 PTPN13 ATP6V0E2 DNAJB9 KRT80 TTC39A NDFIP1 VAMP1 MAN1B1 SLCO2A1 QSOX1 IFIT2 TMT1A ENTPD4 ITGA6
LIFR ACTRT3 ATG4A TK2 EDEM2 EPB41L1 EIF4EBP2 TPRG1L SCN9A HINT3 LONRF2 PGAP6 ITPRID2 MARVELD1 KIAA0319 MOGS FCGR2A ORAI3 IP6K2 ZNF436 SH3GLB2 SLC41A2 TMEFF2 KDM3A PLD3
TIMP3 SCPEP1 SHC1 BCO1 SNN ARF3 PCDHGA9 LRRN3 DNASE1L1 CHPF TTLL3 TMEM108 HLA-E NRN1 TCTA HSBP1L1 SOD1 UBE2H NICN1 CLSTN3 VAT1 RNASET2 BRME1 SLC38A1 TOR4A
CCPG1 ADAMTS1 SHISA5 LRCH2 RGS3 KCTD7 ADGRL2 BTC SMIM3 GAA MAP7D2 HIGD1A RRAGD NLRP11 GPRIN3 RPS6KA1 HSPA5 COL4A5 SEZ6L2 HTRA1 MYO6 CRABP2 CYBRD1 EMC10 BCAS4
ADAM15 SRPX SERTAD2 RFTN1 TNNT1 UBFD1 TMTC1 ABCD1 ACYP2 WBP1 TMEM129 CFB TYRP1 G6PC3 MPLKIP GDE1 SLC48A1 SEMA3A PCDH7 ZNF883 LMNB2 RNF103 ABCA7 CYBA NATD1
FAM20C NDP GPX4 LGALS12 PCYT1B MCTP2 HPGD SLC75A1 TDRD7 ATG13 ASAP3 MYLK RGS4 RSRP1 GCHFR YPEL5 TMED3 H2BC12 ROM1 PIGS PGPEP1 TOB1 GABRA2 CTSC OAS1
PCDH10 LFNG ARHGAP27 BHLHE41 ZNFX1 GNS MFGE8 AGPAT3 MAN2A2 CERS6 LIMCH1 TMED4 TMEM71 DMPK ABCA13 PNRC1 KDELR1 RAB5B NDUFA1 KIF13B DNPEP SERPINB1 WIPI1 MAN2B1 TMBIM4
LOC102724560 ARSL CTSB BTG2 EIF4E2 DNAH11 BICDL1 SMARCA2 ITGA1 MATN2 GLYAT FKBP10 EID1 PCDHB3 TFDP2 INCA1 HAS2 NFE2L1 ATOSA C1R CHAMP1 UBE2E3 NDRG4 PGRMC1 PON2
S1PR1 PKN1 ENPP5 ABHD2 NCOA7 APP FAM219A PDK2 ANKH TMEM229B ARFGEF3 TXNIP ZDHHC11 MICA CD99L2 GASK1B ADCY8 BBC3 SLC2A3 NGRN OSR1 UBE2W CREBRF PDK3 GSAP
H2BC21 UCHL1 ZDBF2 DHRS3 KDM4A GKN1 AS3MT GLB1 KIF5C CMAS CYTIP SLC35B2 RNF11 PNMA2 DLX3 RDH5 PLCD4 LPIN3 FOXL1 ADM SPATA20 CTSD ZNF160 SAMD5 MTUS2
LXN ARMCX6 ARRDC3 LAMA2 CSMD2 TMEM230 LRP10 SEL1L3 CHST3 ARPC1B TNFRSF14 TMEM59 MAN1C1 SEMA6B EFNB1 DYRK1B TSPAN1 CYSTM1 ZBTB7C NCSTN BSG DPP4 ARF4 APOL1 PCYOX1
IFI30 STYXL2 PCDHB16 DDO CALR PROS1 GPAT3 MUC1 PLPP5 SLAMF7 SHH CD163L1 CD81 NIPAL3 EGR3 PHYH KCNAB2 SLC43A2 NRP1 IFNGR2 MGP PCDHB7 NHERF1 GPR107 PFN2
FZD1 PCYT2 LRPAP1 RHOQ GLMP PRCP CALCOCO1 HSPA1B MGAT4B CD63 UPF3A TSPYL4 FAM234A ATP1A4 ST3GAL5 ENO2 OGFOD3 FBXO32 PAPLN EPDR1 CNTNAP4 CHRM3 FBXW7 HDHD3 CYP1B1
EPHA3 SEMA3B LPCAT3 ILDR2 CCN5 TXNDC15 TM7SF3 LUM SLC2A6 SEMA6D SEPHS2 ELAPOR1 TMEM47 SGSH HSPB8 CTSK GLUL PTGES SKP1 RABGAP1 ZNF426 TGM2 ACSS1 ALDH2 NOL4L
CLU PARP14 DYDC2 ITGA7 MIMS2 TCTN3 ADGRE5 SARAF ITM2B STAG3 ZNF211 KRT15 CPPED1 TNFRSF21 FAM117A GLG1 SORT1 IL6ST XCR1 MAPK8IP1 COL4A6 F2R PXMP4 TENT5A TBX18
PDCD4 P4HA1 NOMO2 PRUNE2 TLCD1 BNIP3 SHC4 ABCA3 TLR4 PRNP RASGEF1B RPH3AL SREBF1 CMTM7 CEND1 TTC12 ELOVL4 ENPP4 TSPYL1 SDC3 ERMAP MKRN1 DDAH2 SLC37A3 IQSEC2
TNIK F11R DDIT4 SMIM10L1 NGEF SLC25A27 ITGA3 CSF1 RORB ARMCX3 PPIC SKAP2 MLLT11 ING4 DCTN4 SLC35D2 STK32A CCNG2 DNAJB1 HS6ST1 ERRFI1 IFITM10 NBDY FYCO1 SELENOT
NDRG3 TMEM92 NBR1 CREG1 H2AC6 NELL2 BSDC1 LRRN4CL FIBIN PI4K2A UBA7 NUPR1 MXD4 CREB3L4 TP53INP1 DAG1 C1GALT1 ANO3 NT5E ABLIM1 SAMD11 TIMP2 MEF2A SH3BGRL RCN1
BTBD3 FAT4 CD59 ANGPT1 CTSS LMBR1L PBXIP1 SLC14A1 TBKBP1 KIAA0319L NT5C2 KIAA0232 ADAM8 TBC1D8 MFSD6 ARRB1 NECTIN2 SPAG4 TCAIM CD9 FAM114A1 GABARAPL1 KCNJ2 SLC17A5 SERPINI1
GRIA3 PCDH17 C1GALT1C1 HECA PPIB PRKAG1 SESN3 CDPF1 MRNIP RNASEK DHX40 ATP8A1 AGRN ULK1 ARL6IP5 MRPS6 CRK HEXB ACADVL H2AJ PNPO GPNMB CALCB ASAH1 CYFIP2
PIK3R3 ZER1 MAPKAPK3 SAMD9L MAGED2 LAMP2 MDGA1 SLC15A2 SIL1 DUSP5 KAZALD1 DENND4C KIF7 DDHD2 TPD52 JADE2 RALGAPB WLS CELSR2 CFI ERC2 CMTM6 SLC38A10 TP53INP2 PLAAT4
GALNT11 RETSAT FUCA1 USP20 SERPINE2 ARHGEF3 MAN2A1 CTBP1 CAMK1 ACSM5 SMPD1 PGM1 TMOD1 EXOC7 EPHA2 CXADR STK4 GOLGB1 SUMF1 TGFA C6orf120 ERMP1 MPC2 MCAM TMEM8B
GALNT5 PNKD SLC12A6 ERMN PDE4A SEMA5A RNF125 ABCA2 S1PR3 PELO ANGPT2 PCDHB6 AP1S3 LAPTM4A EIF2AK3 COL3A1 GOLM1 CHORDC1 SLC35A4 PLXDC1 OS9 C1S APMAP BORCS6 TMEM50B
RALGDS AIG1 ENPP1 BAMBI IGFBP6 GATD1 LAMA5 C1RL SPRY1 VCP SEPTIN6 TRIM2 EXT2 TGFBR2 RTN3 HBP1 FLRT2 BGLAP RCAN2 RNF10 TMEM100 NPDC1 DRC9 SLC25A4 ANKFN1
RRAGC ERGIC3 SLC66A3 SELENOP RTN1 PDGFRA P3H1 SP8 B4GALNT1 CBLN2 GRN DOCK3 MEGF8 PARM1 PTTG1IP METAP1 TSPYL2 UNC5B MRPL17 NUCB1 PLAAT3 PRR13 ITPR1 ANO5 VNN2
APLP2 SERPINB6 RABAC1 SYNGR2 PTK7 ATP9A SFTPA2 SYT12 EPS15 STS SCG2 MAN2B2 MAVS GSN TGOLN2 PDIA5 KCP SAMHD1 MYORG TSLP EFR3B CUL7 MLF2 SH3GL2 B4GAT1
TRABD2B ABHD4 EEIG1 MXD1 ACP2 SESN2 GLCCI1 TRIM69 GCNT3 ATP1A2 TMT1B

Down-regulated or lower (1027):
TPM1, XBP1, MCM7, AARS1, FGF14, NOTCH2, ABL2, MRGPRF, CTPS1, PLEK2, MAP3K20, ZC3H12A, RPL36AL, CAPN2, TBC1D22A, PALM2AKAP2, PYGL, NLRC5, KIAA0930, NONO, JAG1, ARHGAP11A, ASCC2, ZDHHC8, AP1B1,
HPS4, ZPR1, CHD1L, ZBED4, ZNF23, FKBP3, UBR7, ATXN10, IFT57, PARP1, PLK1, EIF4ENIF1, NIN, LOX, NRG1, NPTXR, GPR68, TMEM39B, NUP155, SLC12A4, CHSY1, ZNF614, THBS2, EWSR1, TNS3,
CBX5, TMEM185B, NRAS, MAPK11, ILK, PARP2, GINS2, SLC6A15, BCR, ADAM12, NDC80, NF2, ANKRD10, HAUS5, CIITA, EEIG2, RAB31, GNPNAT1, PCSK1, ITGB1, PTGER2, SRRT, TMEM184B, SPAG5, LEPROT,
MRPS11, CSDE1, LRRC8C, PCSK5, SAMD4A, LAMC1, DISP1, PPP1CA, SRSF1, XPNPEP3, FRMD4A, TRRAP, DCBLD1, MAFF, EP300, NPIPB3, HOMER2, CHI3L1, PHF5A, RARB, DYNC1I2, FOXM1, CPSF2, CBX6, HDAC7,
TNS1, C22orf23, LRIG1, SNX5, TTC7B, RUMY2, CCNA2, SLC9D1, CHML, MCTP1, NRXN2, SALL1, PCBP1, NOP58, THAP7, SEC23A, ATIC, ATF4, DPH5, FARSB, POLR3H, PI4KA, TFIP11, PPP5C, MARCKS,
FAM81A, PLPP4, CUX1, MCAT, ACTR3, ARHGAP31, PTPN14, DZIP1, RACK1, PABPC4, CDH13, HECTD1, RRP1B, PMF1-BGLAP, CEP128, KIF18B, TAF1D, CHKB, PSMC1, INSIG1, CCDC86, CEP250, CFAP73, PAPOLA, FAM167A,
KCNH8, PHLDB2, NIPSNAP1, ALYREF, RBFOX2, TNRC6B, CENPF, RIOX1, EPHB2, UHRF1, FOXRED2, FANCG, KIFC3, ZZEF1, UTP4, DUSP4, PTPRE, AFF3, ANK1, KICS2, ENOX2, RCN3, APOL3, MTG1, ICAM1,
PCOLCE, ACTN1, KRT8, EIF3C, ABCA1, C3, TNNC1, MICALL1, GALNT6, C10orf90, RNF144A, SMARCB1, PCOLCE2, RNASE7, WDR3, NOL12, ORAI1, SDC1, PER3, ITGB3, BZW2, SORD, TENM3, PPP3CA, PPM1F,
NOTCH3, BNC2, FRMD5, DNAJC13, MIURF, SYTL5, KCNG1, FLNB, KCTD17, NUF2, C1QTNF6, ADCY8, CDK17, PODXL, KHSRP, RPL4, TM4SF1, MPG, STC2, PNPLA3, TINF2, PUM3, TOMM22, RHOBTB1, HERC4,
DCLRE1B, SH3BP2, CBX7, ENTPD1, TIAM1, TBL1XR1, NAE1, DLGAP5, GJD3, KY, SMG1, POLR3C, SFI1, TUBB4B, GREM1, L3MBTL2, HMOX1, FAM120A, CDC6, XRCC6, TAGLN2, FSTL1, SART1, INO80, STK24,
GALNT17, PTPRD, EIF5, KNL1, KREMEN1, PCDH9, MMP3, GTPBP4, BMP1, ST13, COPS7B, OLFML3, EIF3F, POLA1, RMND1, LMNA, DIXDC1, NGDN, WDHD1, NPC1, PARVB, MEST, SAP30BP, NUP188, RTL6,
KIAA0586, TRMT2A, HMCN1, RAC2, RPS4X, VAC14, MOK, C14orf119, ALPK2, DDX10, PRR11, PABPC1, DAAM1, PADI3, PCNX1, ERO1A, CABIN1, ACO2, MYCBP2, PTPRS, DNAL4, SDF2L1, BRD9, TACC3, TDP1,
MCM5, ZYX, CLTCL1, MAST2, DSG2, CDH4, AK5, PPARGC1B, SEL1L, IMPDH1, ALDH1A3, GRB14, TNIP1, NOP9, SLC7A1, PHB1, CCNF, BTBD7, SNX6, CCNY, SF3B4, SH3RF2, AOX1, KIF2C, WDR75,
SF1, SRSF7, EGFR, NOL11, TBC1D5, RNF185, TUBB, FLNA, ESS2, MPP4, NFKBIZ, STXBP6, GALNT18, ACBD6, PDCD11, POLE2, MMP2, MPRIP, CXCL14, SARS1, MICAL3, RABGGTA, EVA1A, ATG2B, LRFN5,
TNFRSF10D, PNPT1, KNSTRN, RAB38, EPB41L4B, EXTL2, ITPK1, NEDD8, UAP1L1, THBS1, NRP2, CMSS1, TJP2, OSGIN1, TPST2, BIVM, SORBS2, TEAD3, ACLY, DGCR8, SNAPC1, STRN3, DHX9, NDUFA6, FBL,
SMC3, SERPINE1, SLC35E4, VRK1, OLFML2B, JKAMP, LRRC59, CHD3, KIF21B, TRMT5, GSTT1, GATA2, LRIG2, ADAM19, IFRD2, GAS6, PVR, CAPZA1, AHSA1, DCAF13, KIAA1549L, BAG5, SAE1, PRC1, POMT2,
HERC2, CDC42EP1, LIN9, DRP2, IDH2, ZNF175, TRMU, NEDD4, TEX30, PAPSS2, AKAP12, TCOF1, ZNF697, PLEKHO1, NLN, FANCM, MRPL40, FAM177A1, TBC1D10A, NUP35, STEAP3, AMIGO2, KRABD1, RTCB, CCT5,
GOPC, DDX17, CDC42BPB, MTHFD1, SNRPA1, LARGE1, HSP90AA1, FUT8, RAB20, AURKB, FERMT2, CARMIL3, CA12, AXL, EDIL3, PCNX4, CAP1, CUL4B, GSTT2B, FMNL3, EIF3B, PAICS, AMPD2, WDR77, TYRO3,
TCHP, L3HYPDH, GPATCH4, KPNA2, PSMC6, HNRNPM, PACSIN2, SEPTIN9, YARS1, CARMIL2, NCAM1, CDCA7, SBF1, PRKD1, OSBP2, SHROOM2, B3GALT5, PNN, DGKI, CHMP4B, SIGLEC15, FHOD1, ZNF268, SMYD5, SBSN,
POLR3G, DLC1, MSRB3, EIF3L, YWHAH, NFKBIA, RPS6KA4, CTHRC1, STYX, ABL1, LMNB2, ANKRD52, SLC5A6, CDC20, NUMB, SLC41A1, SRP54, CDCA8, NUP50, NPRL3, KIF26B, ASPM, AGPS, VGLL3, G2E3,
XRCC5, TENM2, DIAPH2, ELMOD1, EZH2, TRIO, CSNK1E, TMEM201, CCN4, LTBP3, TOP2A, RBM28, PRPF19, SMOC1, RAB4A, POTEF, AREL1, IL17RA, APCDD1L, SRP72, VCL, PPP6R2, ZC3H14, BRD1, FLAD1,
CARS2, DNAAF5, GTSE1, RANGAP1, IPO5, XPOT, ABHD13, RTTN, ITGA5, LRR1, NTNG2, CHCHD3, EIF3D, BAZ1A, SPOCK1, NAV3, QPRT, CCNB2, PRR14L, ADAMTS18, SPOCD1, PIBF1, IL36B, PSME2, INCENP,
AKT3, SNAP29, PSMG1, UFD1, NEMF, CAMKK1, RCC1, CENPN, FANCA, MELK, TFPI, ZNF287, S100A4, TPP2, ARHGAP15, MGLL, UBASH3B, MAPK12, CDC45, PLPPR4, COA1, MICAL2, RPL3, INSYN2B, TCF12,
COL13A1, KIF2A, PSME3, NCAPG, NFATC2, RASA3, SUPT16H, CCL2, SUN2, FASN, RBL1, KRT75, TUG1, ASS1, LBR, UBE2L3, KTN1, LPCAT4, HDAC9, C12orf75, TYMS, DNAJC15, EBNA1BP2, CFL2, KHNYN,
SRRD, PIEZO1, NCOA5, UBTF, EML1, FCF1, RUVBL2, TTF2, ELFN2, PREX1, ADSL, ZCCHC14, NASP, WDR1, PES1, RASAL2, RFC2, GSTO1, CSE1L, GPC6, SGCE, SERPINA2, RPS23, LAMA4, KARS1,
FRMD6, SCFD1, HAUS7, HIRA, ABCC4, CXCL8, RRAS2, SLC8A1, PRMT5, UBAC2, PRMT6, BUB1B, TAC4, GAS2L1, TTC38, SYTL2, KIF20B, DYNC1H1, CORIN, LMO7, EIF2B2, SSRP1, TPM3, RNF215, OPN3,
SSR3, DRC4, AHCY, ACTL8, SAMM50, SF3B2, PLXNB2, RBMX, AKT1, TFDP1, MAP4K5, LRP11, FBXL13, FAHD2A, HMGB1, KIF22, SEMA7A, MACF1, ZNF311, EME1, MAPK9, CLSPN, VANGL1, DARS2, TGFB3,
SMYD3, CKLF, HIF1A, TMEM156, RBMS1, THOC5, CACYBP, NUCKS1, COTL1, TRA2B, RNF31, IRAK1, QPCT, CRIM1, PITPNM3, ADAMTS12, GTPBP1, MRPL9, MYC, CDPF1, MYBBP1A, PITPNB, MTCL1, DNAJC3, DUSP12,
TRAF3, DESI2, PLCE1, LMNB1, OBI1, NSMAF, MAPK1, LRRC32, TMEM209, EIF4G2, NNT, RTL10, POLDIP3, SUGT1, SLC25A17, ICAM5, H2BC13, CBY1, ARFGAP3, RAB33B, IPO9, VAT1L, ETS1, BICC1, TOMM40,
SNW1, SLC43A3, AURKA, IGFBP1, MTR, PPIF, CINP, RRS1, SEC14L2, LZTR1, TM9SF2, TBC1D4, DSN1, DYRK3, CYP26B1, FBN2, GPHN, NALF1, ROS1, SYNE3, NECTIN1, COL6A1, STEAP1, CRMP1, PABPN1,
UBE2T, MLPH, SPECC1L, NOLC1, RCC2, DDX20, TAB1, RNASEH1, CALM1, APOBEC3G, PEG10, SREBF2, PCBP2, TMEM171, NAMPT, LIF, FYN, PPIL2, CARM1, MED15, DPF3, RFC5, IPO4, SPDL1, KIF14,
GCAT, KIRREL1, ZNF37A, PPP2R5C, H1-0, VARS1, GPAM, IL7R, PMP22, TSPAN15, PTPN22, HJURP, EEF2, NAV2, MTMR3, ESPL1, CAPZB, SETD3, MDN1, HNRNPAB, NUP107, TOP1MT, RBM26, EIF4A1, MTFP1,
SPHK1, GNL2, CIPC, CDKN3, PDXP, ARMC9, RRP7A, BDKRB1, UBR4, SYNC, MPHOSPH6, DGCR6L, COL27A1, BMERB1, SAAL1, STRIP2, PRPSAP1, NEK6, CENPO, CCNK, TANGO2, ARF6, WNT7B, TAF1C, HEATR1,
MAPK1IP1L, IVNS1ABP, GUCD1, SP140, TRMT13, ZNRF3, ADAT1, HMGB2, NBPF10, KCNQ3, CERK, KIFC1, PDLIM7, PPP4R3A, ARHGEF7, AMPH, F3, POLA2, CHAF1A, SLC19A1, LMF2, HEATR5A, APOBEC3B, SMYD2, COL5A1,
PMEPA1, SH3BP4, BORA, NOB1, MORC2, KLF13, AFG2A, CSNK2A2, UQCR10, CARD10, DHRS4, HMGXB4, KLF12, SGPL1, TUBGCP3, AP4S1, COL1A1, SOAT2, NRXN3, BCL11B, APOBEC3C, PALLD, BCOR, HPSE, MYOF,
BOLA2-SMG1P6, POLR2F, TACC1, CELSR1, IDH3G, LRRC15, COL4A2, RDH11, TBCE, TBC1D2, EFNB2, NT5DC2, POLD1, TUBB6, PDAP1, DRAM2, POLD2, TTLL12, MRTFA, FPR1, PATZ1, ZNF615, ACP5, PTGFRN, USP32,
RASD2, E2F4, CRKL, CSPG4, GBP2, CNN2, TBL1X, EIF2S1, ETS2, LAMA1, RABL2B, SF3A1, FAT1, ANKRD54, GPSM2, MYO10, NAGA, SCARA3, GNG2, MYH9, CSF3, NOC2L, COL16A1, NDC1, TRIP13,
CRYBG1, HSPA2, TOP3B, NOP56, WSB2, DDX24, GRK5, ILF3, POGLUT2, CALB2, DDX56, DNMT1, UTP20, ZIC2, MYPN, U2SURP, GLIS3, AHCYL1, NCAPH2, PTPRN, DEPDC5, BCL2L13, PLCB3, TBX15, ULBP1,
UBA2, UNC13D, DGCR2, PADI2, NALCN, KPNB1, RTRAF, TPR, ASXL1, MGAT5, MSANTD3, ARL4C, PSRC1, COMT, TNFRSF1B, ZC3H7B, GFPT2, SNAI2, TRIOBP, NR2F2, HNRNPA0, SLC25A1, SHISAL1, ZMAT5, NSD2,
SMTN, LDB2, CALD1, GLMN, NID2, SNED1, ARGLU1, KCTD12, TIMM9, EIF3I, KIF4A, UCHL3, CDCA4, NCAPH, TOM1, WNT5A, CENPU, DHRS4L2, NETO2, ZDHHC4, TCF20, VTI1B, RPS6KA2, MUSK, RAB15,
GBP1, MARK3, CORO1C, PRKDC, ANLN, SELENOO, TGFBI, NBPF8, EIF3E, HLA-DRA, PEX26, LGALS1, KIAA1671, CLSTN1, DIS3, TXN2, KLF7, FBXO7, ATAD3A, SIRAL2, SRP68, ABCE1, CLDND1, SYNE2, PLAU,
TNPO3, WARS1
